Organism: Homo sapiens
Source: Enrichr library SysMyo Muscle Gene Sets
Set type: genes differentially expressed in disease samples or models against controls
Resource: http://sys-myo.rhcloud.com/

Up-regulated or higher (129):
- GLRX (glutaredoxin)
- RRAD (RRAD, Ras related glycolysis inhibitor and calcium channel regulator)
- MYOD1 (myogenic differentiation 1)
- ADIPOQ (adiponectin, C1Q and collagen domain containing)
- KIAA0232 (KIAA0232)
- RANBP2 (RAN binding protein 2)
- AKIRIN1 (akirin 1)
- PHF23 (PHD finger protein 23)
- CRK (CRK proto-oncogene, adaptor protein)
- RYBP (RING1 and YY1 binding protein)
- ZNF827 (zinc finger protein 827)
- TTC34 (tetratricopeptide repeat domain 34)
- CEBPA (CCAAT enhancer binding protein alpha)
- SCARB2 (scavenger receptor class B member 2)
- HSPB8 (heat shock protein family B (small) member 8)
- ZNF778 (zinc finger protein 778)
- EXOSC6 (exosome component 6)
- SMCO4 (single-pass membrane protein with coiled-coil domains 4)
- TRIB1 (tribbles pseudokinase 1)
- MAP3K9 (mitogen-activated protein kinase kinase kinase 9)
- CFLAR (CASP8 and FADD like apoptosis regulator)
- XPOT (exportin for tRNA)
- CORO1C (coronin 1C)
- PIK3R1 (phosphoinositide-3-kinase regulatory subunit 1)
- KCTD1 (potassium channel tetramerization domain containing 1)
- CHAC1 (ChaC glutathione specific gamma-glutamylcyclotransferase 1)
- SMTNL2 (smoothelin like 2)
- FABP4 (fatty acid binding protein 4)
- AK2 (adenylate kinase 2)
- HMGCS2 (3-hydroxy-3-methylglutaryl-CoA synthase 2)
- SLC25A37 (solute carrier family 25 member 37)
- NFX1 (nuclear transcription factor, X-box binding 1)
- DDX24 (DEAD-box helicase 24)
- MGST1 (microsomal glutathione S-transferase 1)
- SLC22A5 (solute carrier family 22 member 5)
- AMD1 (adenosylmethionine decarboxylase 1)
- AAK1 (AP2 associated kinase 1)
- TMT1A (thiol methyltransferase 1A)
- IP6K3 (inositol hexakisphosphate kinase 3)
- RP11-403P17.3
- G3BP2 (G3BP stress granule assembly factor 2)
- CDC42EP3 (CDC42 effector protein 3)
- FEZ2 (fasciculation and elongation protein zeta 2)
- RELT (RELT TNF receptor)
- MIR503HG (MIR503 host gene)
- LONRF3 (LON peptidase N-terminal domain and ring finger 3)
- SLC7A6 (solute carrier family 7 member 6)
- AZIN1 (antizyme inhibitor 1)
- ROBO1 (roundabout guidance receptor 1)
- TM2D3 (TM2 domain containing 3)
- CXXC5 (CXXC finger protein 5)
- VCPKMT (valosin containing protein lysine methyltransferase)
- POGK (pogo transposable element derived with KRAB domain)
- AMOTL2 (angiomotin like 2)
- TM9SF3 (transmembrane 9 superfamily member 3)
- TXNRD1 (thioredoxin reductase 1)
- NUFIP2 (nuclear FMR1 interacting protein 2)
- TKT (transketolase)
- CMTM7 (CKLF like MARVEL transmembrane domain containing 7)
- BCL9L (BCL9 like)
- PPP1R3B (protein phosphatase 1 regulatory subunit 3B)
- CHST3 (carbohydrate sulfotransferase 3)
- PLEKHF2 (pleckstrin homology and FYVE domain containing 2)
- DEGS1 (delta 4-desaturase, sphingolipid 1)
- TUBB2A (tubulin beta 2A class IIa)
- ETS2 (ETS proto-oncogene 2, transcription factor)
- RRS1 (regulator of ribosome synthesis 1)
- HYCC2 (hyccin PI4KA lipid kinase complex subunit 2)
- CFAP298-TCP10L (CFAP298-TCP10L readthrough)
- FOXO1 (forkhead box O1)
- CNTFR (ciliary neurotrophic factor receptor)
- LATS2 (large tumor suppressor kinase 2)
- HMOX1 (heme oxygenase 1)
- JDP2 (Jun dimerization protein 2)
- NET1 (neuroepithelial cell transforming 1)
- VCF1 (VCP nuclear cofactor family member 1)
- KBTBD6 (kelch repeat and BTB domain containing 6)
- DNAJB5 (DnaJ heat shock protein family (Hsp40) member B5)
- PPP1R10 (protein phosphatase 1 regulatory subunit 10)
- ASF1B (anti-silencing function 1B histone chaperone)
- CHD7 (chromodomain helicase DNA binding protein 7)
- OSBPL6 (oxysterol binding protein like 6)
- PDGFA (platelet derived growth factor subunit A)
- FEM1C (fem-1 homolog C)
- GPAM (glycerol-3-phosphate acyltransferase, mitochondrial)
- G0S2 (G0/G1 switch 2)
- ZNF540 (zinc finger protein 540)
- HYLS1 (HYLS1 centriolar and ciliogenesis associated)
- ATOH8 (atonal bHLH transcription factor 8)
- LRP4 (LDL receptor related protein 4)
- THRSP (thyroid hormone responsive)
- USP54 (ubiquitin specific peptidase 54)
- ZCCHC2 (zinc finger CCHC-type containing 2)
- HES1 (hes family bHLH transcription factor 1)
- CDKN1A (cyclin dependent kinase inhibitor 1A)
- HNRNPAB (heterogeneous nuclear ribonucleoprotein A/B)
- GAPVD1 (GTPase activating protein and VPS9 domains 1)
- RBP7 (retinol binding protein 7)
- ZNF274 (zinc finger protein 274)
- ARID2 (AT-rich interaction domain 2)
- SPATA12 (spermatogenesis associated 12)
- DUSP7 (dual specificity phosphatase 7)
- TMEM138 (transmembrane protein 138)
- BNIP3 (BCL2 interacting protein 3)
- CRY1 (cryptochrome circadian regulator 1)
- MLIP (muscular LMNA interacting protein)
- UBTD2 (ubiquitin domain containing 2)
- LOXL4 (lysyl oxidase like 4)
- IRF2BPL (interferon regulatory factor 2 binding protein like)
- BTNL9 (butyrophilin like 9)
- PLEKHH3 (pleckstrin homology, MyTH4 and FERM domain containing H3)
- FKBP5 (FKBP prolyl isomerase 5)
- TNFRSF1A (TNF receptor superfamily member 1A)
- DGAT2 (diacylglycerol O-acyltransferase 2)
- RHOBTB2 (Rho related BTB domain containing 2)
- ASS1 (argininosuccinate synthase 1)
- MAFG (MAF bZIP transcription factor G)
- S100PBP (S100P binding protein)
- SMAD7 (SMAD family member 7)
- CD274 (CD274 molecule)
- JOSD1 (Josephin domain containing 1)
- ADO (2-aminoethanethiol dioxygenase)
- GCLM (glutamate-cysteine ligase modifier subunit)
- RDH10 (retinol dehydrogenase 10)
- KPNA2 (karyopherin subunit alpha 2)
- MRAS (muscle RAS oncogene homolog)
- ANP32B (acidic nuclear phosphoprotein 32 family member B)
- PDPN (podoplanin)
- CHST15 (carbohydrate sulfotransferase 15)

Set: MGS355 Human adult quad insulin resistant post hec tzd PPAR gamma ligand treated 3mo v healthy GSE13070
Study: GSE13070
